Organism: Homo sapiens
Source: Harmonizome dataset Tahoe Therapeutics Tahoe 100M Perturbation Atlas
Set type: drug perturbation
Association: gene-drug perturbation associations by differential expression of gene following drug perturbation
Measurement: gene expression by RNA-seq

Increased expression (100):
- EEF2 (eukaryotic translation elongation factor 2)
- AREG (amphiregulin)
- HSP90AB1 (heat shock protein 90 alpha family class B member 1)
- SLC2A3 (solute carrier family 2 member 3)
- NCAPD2 (non-SMC condensin I complex subunit D2)
- CCN2 (cellular communication network factor 2)
- CCNL1 (cyclin L1)
- HSPA9 (heat shock protein family A (Hsp70) member 9)
- ACTG1 (actin gamma 1)
- ATP11A (ATPase phospholipid transporting 11A)
- NPM1 (nucleophosmin 1)
- ANXA1 (annexin A1)
- YBX3 (Y-box binding protein 3)
- TAF15 (TATA-box binding protein associated factor 15)
- TPM3 (tropomyosin 3)
- RPL3 (ribosomal protein L3)
- HIVEP2 (HIVEP zinc finger 2)
- PCBP2 (poly(rC) binding protein 2)
- RRM2 (ribonucleotide reductase regulatory subunit M2)
- EIF3A (eukaryotic translation initiation factor 3 subunit A)
- EIF4B (eukaryotic translation initiation factor 4B)
- CSNK1A1 (casein kinase 1 alpha 1)
- HSPA8 (heat shock protein family A (Hsp70) member 8)
- CRIM1 (cysteine rich transmembrane BMP regulator 1)
- EIF4A2 (eukaryotic translation initiation factor 4A2)
- EEF1G (eukaryotic translation elongation factor 1 gamma)
- POLR2A (RNA polymerase II subunit A)
- TMEM41B (transmembrane protein 41B)
- SRRM2 (serine/arginine repetitive matrix 2)
- CPOX (coproporphyrinogen oxidase)
- CALR (calreticulin)
- DNAJC5 (DnaJ heat shock protein family (Hsp40) member C5)
- HNRNPA1 (heterogeneous nuclear ribonucleoprotein A1)
- HLA-A (major histocompatibility complex, class I, A)
- CLDND1 (claudin domain containing 1)
- HDGF (heparin binding growth factor)
- MKI67 (marker of proliferation Ki-67)
- ERC1 (ELKS/RAB6-interacting/CAST family member 1)
- TXNRD1 (thioredoxin reductase 1)
- NDUFV2 (NADH:ubiquinone oxidoreductase core subunit V2)
- EHBP1L1 (EH domain binding protein 1 like 1)
- MARCHF4 (membrane associated ring-CH-type finger 4)
- ANKRD12 (ankyrin repeat domain 12)
- HUWE1 (HECT, UBA and WWE domain containing E3 ubiquitin protein ligase 1)
- ECT2 (epithelial cell transforming 2)
- YBX1 (Y-box binding protein 1)
- SPTBN1 (spectrin beta, non-erythrocytic 1)
- GSK3B (glycogen synthase kinase 3 beta)
- ADAM17 (ADAM metallopeptidase domain 17)
- FTH1 (ferritin heavy chain 1)
- GABARAPL1 (GABA type A receptor associated protein like 1)
- EEF1A1 (eukaryotic translation elongation factor 1 alpha 1)
- BRD2 (bromodomain containing 2)
- UBR4 (ubiquitin protein ligase E3 component n-recognin 4)
- ANKRD36 (ankyrin repeat domain 36)
- HNRNPUL2 (heterogeneous nuclear ribonucleoprotein U like 2)
- CNBP (CCHC-type zinc finger nucleic acid binding protein)
- PABPC1 (poly(A) binding protein cytoplasmic 1)
- KMT2D (lysine methyltransferase 2D)
- CEP192 (centrosomal protein 192)
- RPL7A (ribosomal protein L7a)
- UAP1 (UDP-N-acetylglucosamine pyrophosphorylase 1)
- HSPA4 (heat shock protein family A (Hsp70) member 4)
- KLC1 (kinesin light chain 1)
- DCBLD2 (discoidin, CUB and LCCL domain containing 2)
- ENAH (ENAH actin regulator)
- CASC3 (CASC3 exon junction complex subunit)
- FLNA (filamin A)
- MYH9 (myosin heavy chain 9)
- AXIN2 (axin 2)
- DDX42 (DEAD-box helicase 42)
- HSP90AA1 (heat shock protein 90 alpha family class A member 1)
- DDX39B (DExD-box helicase 39B)
- BAZ2A (bromodomain adjacent to zinc finger domain 2A)
- DIAPH1 (diaphanous related formin 1)
- MCL1 (MCL1 apoptosis regulator, BCL2 family member)
- HNRNPH1 (heterogeneous nuclear ribonucleoprotein H1)
- SNCA (synuclein alpha)
- NFE2L1 (NFE2 like bZIP transcription factor 1)
- SFTPA2 (surfactant protein A2)
- LRP6 (LDL receptor related protein 6)
- DDB2 (damage specific DNA binding protein 2)
- CAMTA1 (calmodulin binding transcription activator 1)
- PPP2R2A (protein phosphatase 2 regulatory subunit Balpha)
- RTN4 (reticulon 4)
- NFAT5 (nuclear factor of activated T cells 5)
- RERE (arginine-glutamic acid dipeptide repeats)
- CEP250 (centrosomal protein 250)
- UHMK1 (U2AF homology motif kinase 1)
- KRR1 (KRR1 small subunit processome component)
- MDM2 (MDM2 proto-oncogene)
- RIMKLB (ribosomal modification protein rimK like family member B)
- EZR (ezrin)
- YWHAZ (tyrosine 3-monooxygenase/tryptophan 5-monooxygenase activation protein zeta)
- SET (SET nuclear proto-oncogene)
- EIF4H (eukaryotic translation initiation factor 4H)
- PIP5K1A (phosphatidylinositol-4-phosphate 5-kinase type 1 alpha)
- DCTN1 (dynactin subunit 1)
- LDHB (lactate dehydrogenase B)
- HNRNPA2B1 (heterogeneous nuclear ribonucleoprotein A2/B1)

Decreased expression (100):
- NLGN1 (neuroligin 1)
- SEMA3A (semaphorin 3A)
- ROBO2 (roundabout guidance receptor 2)
- SCD (stearoyl-CoA desaturase)
- HSPA5 (heat shock protein family A (Hsp70) member 5)
- GAPDH (glyceraldehyde-3-phosphate dehydrogenase)
- TPT1 (tumor protein, translationally-controlled 1)
- TMSB10 (thymosin beta 10)
- PDE4D (phosphodiesterase 4D)
- MYL12B (myosin light chain 12B)
- EHBP1 (EH domain binding protein 1)
- NAP1L1 (nucleosome assembly protein 1 like 1)
- FTL (ferritin light chain)
- VIM (vimentin)
- HMGA1 (high mobility group AT-hook 1)
- HMGA2 (high mobility group AT-hook 2)
- MMP12 (matrix metallopeptidase 12)
- LRRTM4 (leucine rich repeat transmembrane neuronal 4)
- ERO1A (endoplasmic reticulum oxidoreductase 1 alpha)
- RPLP1 (ribosomal protein lateral stalk subunit P1)
- IFIH1 (interferon induced with helicase C domain 1)
- TAS2R14 (taste 2 receptor member 14)
- JMJD1C (jumonji domain containing 1C)
- CANX (calnexin)
- RPL35A (ribosomal protein L35a)
- RPLP0 (ribosomal protein lateral stalk subunit P0)
- RPS6 (ribosomal protein S6)
- RPL34 (ribosomal protein L34)
- RPS24 (ribosomal protein S24)
- HMGB1 (high mobility group box 1)
- VTI1A (vesicle transport through interaction with t-SNAREs 1A)
- AP3B1 (adaptor related protein complex 3 subunit beta 1)
- NF1 (neurofibromin 1)
- PFN1 (profilin 1)
- H1-0 (H1.0 linker histone)
- ZNF804A (zinc finger protein 804A)
- HSPB1 (heat shock protein family B (small) member 1)
- PCDH7 (protocadherin 7)
- S100A6 (S100 calcium binding protein A6)
- FNDC3B (fibronectin type III domain containing 3B)
- STARD4 (StAR related lipid transfer domain containing 4)
- ARL6IP1 (ARL6 interacting reticulophagy regulator 1)
- RIMS2 (regulating synaptic membrane exocytosis 2)
- INTS6 (integrator complex subunit 6)
- CALM2 (calmodulin 2)
- CCND1 (cyclin D1)
- CLDN1 (claudin 1)
- VDAC1 (voltage dependent anion channel 1)
- PDIA3 (protein disulfide isomerase family A member 3)
- RPS27A (ribosomal protein S27a)
- DDIT3 (DNA damage inducible transcript 3)
- RPLP2 (ribosomal protein lateral stalk subunit P2)
- PSMD14 (proteasome 26S subunit, non-ATPase 14)
- RPL27A (ribosomal protein L27a)
- IMMP2L (inner mitochondrial membrane peptidase subunit 2)
- ELP4 (elongator acetyltransferase complex subunit 4)
- BCHE (butyrylcholinesterase)
- PCNP (PEST proteolytic signal containing nuclear protein)
- CUX1 (cut like homeobox 1)
- RPL38 (ribosomal protein L38)
- FAF1 (Fas associated factor 1)
- RPL12 (ribosomal protein L12)
- IARS1 (isoleucyl-tRNA synthetase 1)
- RTN3 (reticulon 3)
- DIAPH2 (diaphanous related formin 2)
- PTGES3 (prostaglandin E synthase 3)
- EIF4G3 (eukaryotic translation initiation factor 4 gamma 3)
- TBC1D5 (TBC1 domain family member 5)
- HSPH1 (heat shock protein family H (Hsp110) member 1)
- CD2AP (CD2 associated protein)
- RAB7A (RAB7A, member RAS oncogene family)
- WWOX (WW domain containing oxidoreductase)
- EXOC4 (exocyst complex component 4)
- MTAP (methylthioadenosine phosphorylase)
- EGR1 (early growth response 1)
- FSTL5 (follistatin like 5)
- MAP4 (microtubule associated protein 4)
- USP14 (ubiquitin specific peptidase 14)
- RPL10A (ribosomal protein L10a)
- RPS8 (ribosomal protein S8)
- DEK (DEK proto-oncogene)
- GNB1 (G protein subunit beta 1)
- SYT1 (synaptotagmin 1)
- RBMS3 (RNA binding motif single stranded interacting protein 3)
- MORF4L2 (mortality factor 4 like 2)
- ENO1 (enolase 1)
- ALDH1A1 (aldehyde dehydrogenase 1 family member A1)
- PAIP2 (poly(A) binding protein interacting protein 2)
- PITPNC1 (phosphatidylinositol transfer protein cytoplasmic 1)
- NUFIP2 (nuclear FMR1 interacting protein 2)
- ADIPOR2 (adiponectin receptor 2)
- THSD7A (thrombospondin type 1 domain containing 7A)
- COPB2 (coat protein complex I subunit beta 2)
- HSP90B1 (heat shock protein 90 beta family member 1)
- LRRC23 (leucine rich repeat containing 23)
- R3HDM1 (R3H domain containing 1)
- RSL24D1 (ribosomal L24 domain containing 1)
- VMP1 (vacuole membrane protein 1)
- LOC102724023 (glutamine amidotransferase class 1 domain containing 3B)
- RAB1A (RAB1A, member RAS oncogene family)

Gene list: Topotecan (hydrochloride)_A-427
Topotecan (hydrochloride) perturbation in A-427 cell line (Tahoe Therapeutics)
